# Existing Accurately Discriminate South GSE101705 1

Organism: Homo sapiens
Source: Enrichr library RNAseq Automatic GEO Signatures Human
Set type: genes differentially expressed between conditions of a GEO RNA-seq study

Up-regulated or higher (250):
TXNDC12, POP4, GADD45B, IGFBP7, SUMO1, ANKRD22, GNG5, AHCY, CDKN2C, TRIP4, UBE2L6, RNF130, ARPIN-AP3S2, GTF2B, NPC2, GBGT1, NEU1, THOC7, DESI1, IL27, IFITM1, GLRX, ERP44, ATP5PB, SSBP1,
SNRPB2, LGALS3, FLVCR2, VPS9D1, RAB8A, MT2A, PSMA1, H2BC12L, MTRNR2L1, SCARF1, SRGN, LTAP1, CALHM6, ARF4, TXNL4B, PSMA6, OAF, LYZ, SECTM1, ZBED11, ARLN, PSME1, ETV7, TSG101, GBP1P1,
CETP, MGST2, BLVRA, ARPC3, CD48, SNAPIN, RAB13, LDHA, OST4, ATP5F1C, MPLKIP, GTF2A2, TOMM6, SAT1, DUSP3, NOP10, BST1, RTRAF, ARPC2, IFI35, PDZD11, TOR1A, YIPF1, ARL11, TPMT,
CD33, DECR1, SUPT4H1, PLP2, CALML4, C1orf162, NDUFV2, SDF2, HLA-DRA, RTP4, H2BC21, MLKL, AIM2, ATP5MG, HAVCR2, PRELID1, IRF1, IRF9, RNASE2, BST2, S100A12, CLIC1, MGST1, SNX3, TXNL1,
RGS10, LILRB4, EPSTI1, C1QC, NMI, RNASEK, SQOR, PCMT1, LAP3, CIRSR, TNFSF13, FCGR1BP, TIMM23, SMCO4, IFIT3, ARL8A, DNAJC1, ADAP2, GYG1, SCO2, SUMO2, SPCS1, IFITM3, TXN, NEXN,
CSTA, LAPTM4A, FCER1G, VPS29, SERP1, AIG1, CLEC4A, PSTPIP2, CD274, C1QB, DYNLRB1, GTF2E2, MS4A6A, SPTSSA, IFITM2, LOXL3, TYROBP, C2, SF3B6, MLX, CASP1, ATP6V1F, PRR13, ATP6V0E1, GABARAP,
TAF12, ANG, S100A11, HLA-DPA1, CD68, SAP18, MSRB2, IL15RA, ACOT9, RP11-134F2.8, MRPL44, S100A8, LACTB, TYMP, ALOX5AP, CNIH4, TMEM179B, CPVL, OSTF1, RNASE6, ATG3, MS4A4A, CBR1, SDHB, TMEM59,
TMEM11, BATF2, FCGR1A, IFI30, CIMAP1B, FBXO6, MPDU1, NT5C3A, GBP5, LHFPL2, DHRS9, CCRL2, FCGR1CP, PTGES3P1, B2M, PSME2, MYL12B, CREG1, MYCBP, HOXA9, MTRNR2L10, GBP2, TRIM69, SMARCD3, COX6A1,
C1GALT1C1, TRIM34, COX5A, MTHFD2, PRR16, PPP1R11, NANS, CTSL, H3-3A, C8orf76, HEXB, TRIM21, MRPL33, PLA2G4A, NDUFA12, C18ORF21, HSBP1, TTC1, C1QA, COQ2, ATP5MF, H2AC18, SERPING1, CLEC1B, TNFSF10,
S100A9, BMAL2, GBP1, MYL12A, LYRM1, HTATIP2, C19orf38, DYNLT1, HNMT, PRKAG1, CTSA, GNG11, ATP6V1E1, CCR2, CTSZ, POLB, H2BC5, CD86, RBP7, ATP5F1E, COMMD9, MTRNR2L8, STX8, TNFSF13B, PCBD1

Down-regulated or lower (250):
NPIPB9, SPOCK2, MTR, MYO9A, SCMH1, TSPYL2, SERTAD2, BAHD1, MRNIP, XPC, CCR6, MIEF1, TERF2, CHD4, RP4-816N1.8, PLEKHG7, INO80, WDR27, CTB-133G6.1, GOLGA8B, RTL6, URB2, ZNF248, LARGE1, PRDM11,
DHX37, URB1, GABPB2, EZR, TDRKH, RBM19, CAPRIN2, PFAS, MACO1, DDX31, MSI2, ARHGEF9, SEZ6L, BAIAP3, CTC1, ZBTB40, TRAV1-2, VPS13D, EPHA4, ZDHHC23, FAM53B, NAA40, PPP1R13B, TEF, CARD11,
CCDC120, LAMA2, MGAT5, SPTBN1, LSM11, ILF3, AGAP4, COL4A3, SLC35E2A, POU6F1, JADE2, UTP20, LYRM7, IFT172, DNHD1, AMOT, FASN, DDHD2, TRAV20, RAB11FIP3, USP11, NSUN5P1, ITPKB, GGA2, PAIP2B,
ARHGEF5, NOP14, LRIG2, HPS4, PLXNA3, NFRKB, MAGED1, NOL6, SMARCC1, RP11-311P8.2, KLHL25, GEMIN4, TRAV27, PDCD11, PARP1, MRTFB, COG1, STARD9, EXOSC10, NXPH4, PCNT, TRAF5, ALDH18A1, MTOR, TNRC6C,
ZNF548, SF3B3, COX11, DNMT1, RADX, SYBU, SEMA4C, PRPF8, MLLT6, MSTO2P, EML6, MED24, CDAN1, GPR25, PEG10, PHLPP2, MAPKBP1, NUP188, HIP1R, PLXNA1, RPAP1, C1QTNF3, PIP4K2B, ZNF827, BMS1,
SUN2, CDC42BPG, GNB5, CAD, SART3, AFF3, IFT54, MTX3, UBAP1L, PPIP5K1, ADARB1, MICAL3, LIG3, CBFA2T2, ELP2, CELSR1, RAB43P1, RBSN, ZNF74, MPRIP, PHLDB2, C2CD4D, LIX1L, AHDC1, ZC3H6,
PHC1, BCR, HIC2, AC104534.3, FBLN2, SPTAN1, ANKS6, PIK3C2B, SFMBT1, HERC1, TPPP, GOLGA6L9, CDKAL1, ARHGEF7, NCAPD3, PCNX2, ARHGAP32, AFG2A, SGPP2, DYNC1H1, DOK6, TNPO2, URGCP, NR1D1, TULP4,
NAT10, MCM3AP, SBF1, PKD1, MCM3, ARHGEF18, L1CAM, MCF2L, ZDHHC11B, CNNM3, PLCG1, HUWE1, WDR59, AC015688.3, DGKD, GPRASP1, NKTR, PRRC2B, NUMA1, ASXL1, CROT, ASB1, WHAMM, MDN1, AARS2,
CUL9, NUP210, SNRNP200, BTNL9, RP11-75L1.2, COL4A4, TSR1, PAN2, RAD54L2, STAG3L5P, MAP3K4, WDR6, SIN3A, OSBPL10, KLF8, SNX29, DGCR8, LIMD1, RASA3, LRIG1, MYBBP1A, IFFO2, SLC20A2, SIDT1, SLC7A6,
UBTF, BICDL1, EP400, TUB, GARRE1, TENT4A, USP40, RP11-62J1.3, MAP3K9, CARNS1, ENO2, GCN1, HHAT, CHD6, HNRNPA0, KIF5C, FBXO21, ELP1, USP36, RP11-419C5.2, PALS2, DDX42, EDRF1, HPCAL4, SMAD3

Study: GSE101705
